# PADI4 KD human GSE54075 sample 2566

Organism: Homo sapiens
Source: Enrichr library Gene Perturbations from GEO
Set type: genes differentially expressed after knockdown, knockout, mutation or overexpression of the named gene
Resource: http://www.ncbi.nlm.nih.gov/geo/

Up-regulated or higher (226):
ABCB10, ACP7, AGPAT1, AIRIM, AKR1B1, ALKBH1, ANKRD13C, APOL5, ARG2, BASP1, BBS7, BRMS1L, BTBD3, C10orf95, C17orf78, C3orf52, C9orf40, CA13, CCL27, CCNG1, CCNT2, CD46, CENPQ, CFAP52, CMTM6,
CNOT1, COG3, COL17A1, COX4I1, COX7A2L, CPD, CPNE3, CPS1-IT1, CRYBA4, CSPP1, CTCF, CYP7B1, DAZ1, DAZ2, DAZL, DHX15, DHX29, DHX37, DICER1, DLX2, DOCK3, DPY19L2, DYNLT3, EDEM1, EIF4EBP1,
ELOA3P, EPB41L5, ERVV-2, F3, FAM234B, FAM50B, FBXL12, FERMT2, FIGNL1, FYRD1, FZD6, G0S2, GAN, GHSR, GIP, GJA1, GLUD2, GNB5, GPX7, GRAMD2B, GYPA, HAVCR1, HHIPL2, HMOX2, HOATZ,
HYAL1, IGSF10, IKZF5, IL18R1, IL23R, IL2RB, INAVA, IPO11, ITGA2, ITGB1, KBTBD8, KDELR2, KDM1A, KDM3A, KIAA1191, KLK15, KPNA5, KRT35, LETMD1, LEUTX, LIMA1, LNX1, LOC100129373, LOC100130193, LOC100130642,
LONRF1, LRRC58, M6PR, MAN2A1, MAP1LC3B, MAP4K3, MARS2, MCC, ME2, MED20, METTL2A, MFSD1, MIEN1, MTMR12, MUC3A, NBEAP1, NKIRAS1, NMD3, NNMT, NUDT15, OR2B11, OR8U3, OSBPL9, PATE1, PCDHA2,
PFKP, PFN2, PGPEP1L, PIK3CB, PITPNB, PNO1, POLR3G, POU5F2, PPP1R16B, PPP1R2, PPP1R2B, PRKDC, PRKG2, PRO0611, PRSS44P, PTPRT, RAB23, RAB5B, RAD51AP1, RAMAC, RBM4, RBP2, REG3G, RELN, RFC3,
RIMOC1, RNF114, RNF150, RPL27A, RPRD1B, SACM1L, SALL3, SAMTOR, SCML2, SCO1, SGSH, SIRT1, SKP2, SLC23A2, SLC35F5, SLC39A6, SLC5A7, SLITRK1, SMAD2, SMTNL1, SPAG1, SRP54, STAG1, STAMBPL1, STARD3NL,
STT3B, SUCLA2, SUPT16H, SYCP2L, SYNJ1, TAF2, TAF5, TAS2R13, TCERG1, TCP11L1, TDG, TESK2, TEX2, THAP12, THOC1, THOC3, TMEM131, TMEM168, TMEM233, TMPRSS15, TMTC3, TNF, TNFSF15, TOP1P2, TSPYL3,
TUBA3C, TXK, UBA3, UGT2B11, UQCC6, USP12, USP34, UTF1, VAMP3, VPS45, WASHC5, WDFY1, WNT11, XRN2, YIPF1, ZBTB5, ZCCHC9, ZFAND3, ZMYND11, ZNF227, ZNF267, ZNF670, ZNF711, ZNF750, ZNF800,
ZNF804B

Down-regulated or lower (374):
H2AC13 WDR31 CYP1B1-AS1 TFR2 HAGHL LINC03042 SCARNA5 VHLL APOBEC4 P2RY14 MMP12 NUBPL BTLA SNORD116-19 ASB9 SCARB2 STRN3 H2AC20 DNAH11 DIAPH3 MKI67 SNRNP40 CIMAP1C MYCT1 FGF12
PGM5P2 BCL9 CELF1 H3C15 IGF2BP1 GCLC SNAR-A3 NFIA HGD NEIL2 PAQR5 WNT3 PARP14 RCN2 PRICKLE1 TBL1Y MBLAC2 MT1F PAPOLA GDPD1 SYT16 FHL1 MAP1LC3C PHF6 FBXO25
GCNT7 LOC100131564 REEP3 CYP3A7 SMC1A TMEM107 SLC16A5 RMRP NETO2 MYRIP LACC1 LCTL CALB2 SH3PXD2A LOC284581 PSIP1 ZNF217 IL17RD CACNG1 CTNNAL1 FAM162B NBPF15 FANCD2 KRTAP6-1 SPC24
LPGAT1 H2AC17 FCF1 PCDHA9 NDE1 SNHG28 INSM2 LPP RHEBL1 RBM25 ATP13A5 ZNF234 LINC02817 AIM2 RN7SK EPB41L4A CIP2A H2AC12 PRELID2 LOC440040 NPFFR2 KLHL28 HOXA3 C3orf36 CD86
MGC24103 LINC00466 C22orf39 DPPA5 SCARNA7 CLEC1B LUZP6 FNDC4 SCARNA17 FBXO16 ZDHHC14 SEMA4D MACF1 H2BC7 TMEM139 FOXB1 SNORA28 CCND2 PPFIBP1 FTLP10 CA4 SIGLEC14 CAV3 SP5 HAPLN2
H1-4 H4C1 PPP4R1L TAS2R9 LXN PSCA ZBTB8A COLEC10 FLJ11292 CTSO MAPK4 AIFM3 PAK6-AS1 LINC02716 LOC388849 CDK19 SNORD15A ACSL3 DDX6 RRBP1 PTPN14 SIGLEC11 SH3GL1P3 ASAP1-IT1 H2AC14
POU4F2 MED18 SLC9A7P1 UGGT1 CYRIA LOC145474 NFATC2IP ANKRD20A4P LOC100128668 LOC100129447 CISD3 IL15 AGXT2 LOC153684 MT1M H2AC15 PRSS35 RBM27 MAP6 MAN1C1 TRA2A ZNF660 SCARNA9 BACE2 H4C9
APPL1 LHX1 KLHDC8B JAM3 TRDN ANKS6 MMAA TTBK2 PSD CEBPE SIPA1L2 BORCS6 HOXA13 CX3CR1 FES MRPL42P5 NALF1 SYNC EEF2K LTK KIF14 SLC30A9 H4C3 LARS1 ISL1
CCN3 OR5B12 HINT3 KLHL24 SSTR3 TMEM95 LOC100131662 TIFAB TYSND1 LOC285178 ZC3H7B AQP11 CASKIN1 MT1G DLGAP4 KCNIP4 H4C2 SYCN KRTAP16-1 LIPC TMEM209 CARD16 KHDRBS2 GPAT3 THRSP
CERK CD84 FNBP1 KCTD19 IKZF3 CPS1 S1PR3 H4C4 PCSK1 LDAF1 ZNF644 SNORA73A RSPH1 MYO5A TAAR1 PRKAR2B ZNF652 NTN4 H4C5 HOOK3 TSPAN5 MT1X TLCD3B LOC400958 H4C8
H3C4 TEK GTF2A1 IRF1 MX1 LOC151760 LIMS1 LRRTM1 S100Z ABCC11 REST USP33 ATP6V1C2 GOLIM4 BPIFB1 PSAP HEXIM2 F5 PDE8B LRRC25 LOC400099 KCTD1 TAF3 RNF125 ITGB3
PDAP1 ZNF124 TTR EPC1 H1-5 UCP3 SNORD3B-1 B3GALT4 CDKL2 RPL13P5 OR8B3 SPNS2 DDX17 PPA2 OR51A7 MT-ND4L ARNT CASP1 TINAGL1 MEX3C XKRYP7 DHRS2 GGTA1P DKFZP547L112 PSRC1
STMN2 LOC100499484 FGF20 C20orf96 RBMS1 KLHL15 FLJ31945 CES5AP1 SCN3A CEP350 CYGB CALD1 LOC340090 ANK1 MTUS2 PNPLA3 P2RY1 MYH7 PDIA4 LOC284577 LINC00242 RPA4 CBX1 SPN LOC389607
VSTM1 H3C2 RIDA KRT2 TCTN1 RHOXF2 RASIP1 SLC5A3 HELB GCNT1 UBA7 ORAI2 OR8J1 MOXD2P LOC728323 H4C13 HOXA6 PIK3CG RAP2B NCOA3 TRPM8 CRYM SFXN3 PPTC7 RTP4
FAT2 ALG11 CTSF GNG11 ITM2C MIR17HG ANO4 UBE2E4P CASP6 GPR83 CNTD1 CCT8L2 ANKRD34B ATXN3 PACS2 TTI2 ZNF497 PADI4 VN1R4 RGPD6 GSTA7P CCL28 LIPA SLC30A8

Study: GSE54075
